# BRD-K85402309_dovitinib_A375_24_h_3.33_um

Organism: Homo sapiens
Source: Harmonizome dataset LINCS L1000 CMAP Signatures of Differentially Expressed Genes for Small Molecules
Set type: small molecule perturbation
Association: gene-small molecule associations by differential expression of gene following small molecule perturbation
Measurement: gene expression by L1000 assay

Increased expression (118):
GM2A KRT5 RGS1 IFI6 YPEL5 C1QB BST2 ANXA4 SLC7A7 ESR1 MVP 1060P11.3 TIGAR TMT1A BTG2 GAS6 LY96 MIR22HG N4BP2L2 OPTN NOL3 DDB2 NUPR1 SERINC3 ERBB4
THBS3 C6orf62 SESN1 TRPS1 ID2 NEU1 PGAP3 RETREG1 FTH1 DLK1 PROM1 PCK2 PIK3R1 NDUFB5 MAF SLC67A1 NCF2 ASS1 PYCARD IFITM1 ISG15 TTC39A CDKN1A HMOX1 H2BC12L
FDXR TMEM230 FOLR1 H2AC6 COL4A5 KRT17 CYB5R1 CTSA RBP1 APBB2 RPS27L CLEC7A NACC2 SULT1A1 KCNMA1 H2BC5 IER5 TSPAN31 ALDH3A2 TP53TG1 H2BC12 PEG3 SULF1 MAGED2 PBXIP1
SIDT2 ACKR3 FOSL2 PTN ASAH1 MTSS1 PTP4A1 SELENOP TFRC ZNF91 ADIRF CDH1 ABCC5 TPP1 TNFRSF10B GAA MXRA5 SLC30A1 SCNN1A KIZ OSBPL9 QPRT BCL6 TRIM29 MDM2
GAS1 CFB CYP4B1 FBLN1 PLAAT4 IRF9 ST6GALNAC2 NEAT1 VAMP8 SAT1 TRIM22 ZMAT3 TUBB2B CD55 CTSS ATF3 LIMK2 ORAI3

Decreased expression (174):
ADH1B, AKAP12, ANP32E, ASF1B, ASPM, ATAD2, AURKA, AURKB, AXL, BIRC5, BRCA1, BUB1, BUB1B, BUB3, CCL19, CCNA2, CCNB1, CCNB2, CCND1, CD24, CDC20, CDC25A, CDC45, CDC6, CDCA3,
CDCA8, CDK1, CDKN3, CENPA, CENPE, CENPF, CENPN, CENPU, CEP55, CHEK2, CIT, CKS1B, CKS2, COL4A2, CTNNAL1, CTSG, CXCL1, DBF4, DCK, DEPDC1, DKK1, DLGAP5, DTL, DUSP4, DUSP6,
ECT2, EDNRB, EFHD2, ENPP2, ESPL1, ETV1, EXO1, EZH2, FABP5, FANCI, FBXO5, FEN1, FHL1, FN1, FOSL1, FOXM1, GAL, GALNT14, GINS2, GNG11, GPRC5A, GTSE1, GUCY1A1, H2AX, H2AZ1,
HJURP, HMGA1, HMGA2, HMGB1, HMGB2, HMMR, IER3, IGFBP4, KIF11, KIF14, KIF15, KIF18B, KIF20A, KIF23, KIF4A, KPNA2, LIF, LMNB1, LMNB2, LTF, MAD2L1, MCM10, MCM2, MCM3, MCM4,
MCM5, MCM6, MCM7, MKI67, MMP1, MYBL1, MYBL2, NCAPD3, NCAPG, NCAPG2, NCAPH, NDC80, NEIL3, NEK2, NFIB, NRP1, NUP205, NUSAP1, PAICS, PARP2, PBK, PCLAF, PIMREG, PLK1, PLK4,
PMP22, PRC1, PTTG1, RACGAP1, RAD51, RAD51AP1, RFC2, RFC3, RFC5, RRM2, SFRP1, SHCBP1, SMAGP, SMC4, SNRPB, SPAG5, SPARC, SPARCL1, SPC25, SPDL1, SPRY2, SPTAN1, SRSF7, STMN1, STX1A,
SUV39H1, TACC3, TCL1A, TGFBR2, TGM2, TIMELESS, TIMP3, TK1, TM4SF1, TMPO, TMSB15A, TOP2A, TPX2, TRIP13, TTK, TUBB, TYMS, UAP1, UBE2C, UBE2S, UGCG, VRK1, YKT6, ZWINT
